# CPC002 VCAP 24H-pp 1-10.0

Organism: Homo sapiens
Source: Enrichr library LINCS L1000 Chem Pert
Set type: genes differentially expressed after treatment with a drug or compound
Resource: https://clue.io/

Up-regulated or higher (54):
- ACAA2 (acetyl-CoA acyltransferase 2)
- ACTL7A (actin like 7A)
- ADA (adenosine deaminase)
- AKTIP (AKT interacting protein)
- ALDH3B1 (aldehyde dehydrogenase 3 family member B1)
- ANGEL2 (angel homolog 2)
- ARL6IP4 (ARF like GTPase 6 interacting protein 4)
- ASGR2 (asialoglycoprotein receptor 2)
- BHLHE40 (basic helix-loop-helix family member e40)
- BICD2 (BICD cargo adaptor 2)
- BRCA2 (BRCA2 DNA repair associated)
- BRD4 (bromodomain containing 4)
- CAD (carbamoyl-phosphate synthetase 2, aspartate transcarbamylase, and dihydroorotase)
- CAPN1 (calpain 1)
- CASP10 (caspase 10)
- CCL11 (C-C motif chemokine ligand 11)
- CCL5 (C-C motif chemokine ligand 5)
- CD3E (CD3 epsilon subunit of T-cell receptor complex)
- CEP135 (centrosomal protein 135)
- COL4A3 (collagen type IV alpha 3 chain)
- CPSF7 (cleavage and polyadenylation specific factor 7)
- CRY2 (cryptochrome circadian regulator 2)
- CXCR4 (C-X-C motif chemokine receptor 4)
- DIAPH2-AS1 (DIAPH2 antisense RNA 1)
- DNAH6 (dynein axonemal heavy chain 6)
- EHMT1 (euchromatic histone lysine methyltransferase 1)
- ETF1 (eukaryotic translation termination factor 1)
- FBLN1 (fibulin 1)
- FBXO11 (F-box protein 11)
- FBXO9 (F-box protein 9)
- FERMT2 (FERM domain containing kindlin 2)
- FEV (FEV transcription factor, ETS family member)
- FGFR1 (fibroblast growth factor receptor 1)
- GDI2 (GDP dissociation inhibitor 2)
- HEXA (hexosaminidase subunit alpha)
- HOMER2 (homer scaffold protein 2)
- HOOK2 (hook microtubule tethering protein 2)
- HTR5A (5-hydroxytryptamine receptor 5A)
- IDS (iduronate 2-sulfatase)
- IL1B (interleukin 1 beta)
- IL1RN (interleukin 1 receptor antagonist)
- IRF5 (interferon regulatory factor 5)
- ITGBL1 (integrin subunit beta like 1)
- ITSN1 (intersectin 1)
- KAZN (kazrin, periplakin interacting protein)
- KIFBP (kinesin family binding protein)
- MNAT1 (MNAT1 component of CDK activating kinase)
- NRG1 (neuregulin 1)
- REEP5 (receptor accessory protein 5)
- SPAG7 (sperm associated antigen 7)
- SYK (spleen associated tyrosine kinase)
- TOP2A (DNA topoisomerase II alpha)
- XRCC4 (X-ray repair cross complementing 4)
- ZWINT (ZW10 interacting kinetochore protein)

Down-regulated or lower (58):
ABCC6, ABCC8, ADAMTS7, AFF1, AKT1, ANK1, APEH, API5, APOE, ARFGAP1, ARPC2, ASGR1, ATP5MJ, ATP9A, BAD, BIN3, BZW1, CACNA1I, CALU, CAPNS1, CAPRIN1, CASP1, CCL22, CDC40, CDK10,
CDKN2D, CEP57, CFLAR, CLCN7, COPS7B, DAXX, DDX27, DLGAP1, ECEL1, ELSPBP1, FOXJ2, GJB5, HCG4B, HERC2P3, HMBS, IGFBP1, ITGA8, KDM3A, LDAH, MEST, NALF2, NPR2, ODR4, P4HA2, PAK4,
PIK3R3, PKIG, PMEPA1, SMARCA4, TJAP1, TLE1, TSPOAP1, TUBB6
